Organism: Homo sapiens
Source: Harmonizome dataset LINCS L1000 CMAP Signatures of Differentially Expressed Genes for Small Molecules
Set type: small molecule perturbation
Association: gene-small molecule associations by differential expression of gene following small molecule perturbation
Measurement: gene expression by L1000 assay

Increased expression (28):
PDZK1 DDX21 COL1A1 ALG8 EGR3 MAMLD1 HDAC6 DKK1 TM4SF1 IKZF1 IRX5 SERPINA1 CLNS1A LRRN3 CXCL8 MYRF FEZ2 ENDOD1 TNC PON2 CSGALNACT1 SELL SERPINB9 LGALS3 1060P11.3
LMCD1 CES1 PHLDA1

Decreased expression (40):
- DNAJC7 (DnaJ heat shock protein family (Hsp40) member C7)
- FABP4 (fatty acid binding protein 4)
- TCF4 (transcription factor 4)
- MMP7 (matrix metallopeptidase 7)
- MKNK1 (MAPK interacting serine/threonine kinase 1)
- GPX2 (glutathione peroxidase 2)
- CXCL10 (C-X-C motif chemokine ligand 10)
- ACTC1 (actin alpha cardiac muscle 1)
- GSDMB (gasdermin B)
- CCNG2 (cyclin G2)
- KANK1 (KN motif and ankyrin repeat domains 1)
- CD24 (CD24 molecule)
- CXCL9 (C-X-C motif chemokine ligand 9)
- STAT1 (signal transducer and activator of transcription 1)
- CFH (complement factor H)
- CXCL14 (C-X-C motif chemokine ligand 14)
- KCTD12 (potassium channel tetramerization domain containing 12)
- PECAM1 (platelet and endothelial cell adhesion molecule 1)
- PDGFD (platelet derived growth factor D)
- MEIS2 (Meis homeobox 2)
- PLCB4 (phospholipase C beta 4)
- CLDN7 (claudin 7)
- RGS5 (regulator of G protein signaling 5)
- SLC38A1 (solute carrier family 38 member 1)
- CREB1 (cAMP responsive element binding protein 1)
- TNFSF10 (TNF superfamily member 10)
- IFI44L (interferon induced protein 44 like)
- MTERF3 (mitochondrial transcription termination factor 3)
- SERPING1 (serpin family G member 1)
- TRAPPC3 (trafficking protein particle complex subunit 3)
- SULF1 (sulfatase 1)
- CXCL11 (C-X-C motif chemokine ligand 11)
- TNFAIP2 (TNF alpha induced protein 2)
- FILIP1L (filamin A interacting protein 1 like)
- AQP1 (aquaporin 1 (Colton blood group))
- LYN (LYN proto-oncogene, Src family tyrosine kinase)
- FXYD3 (FXYD domain containing ion transport regulator 3)
- SP110 (SP110 nuclear body protein)
- GBP1 (guanylate binding protein 1)
- CHST15 (carbohydrate sulfotransferase 15)

Gene set: BRD-K49669041_BX-912_SKBR3_3_h_1.11_um
